Catechin
Homo sapiens, Enrichr library LINCS L1000 Chem Pert Consensus Sigs

Set type: genes differentially expressed after treatment with a drug or compound
Resource: https://maayanlab.cloud/sigcom-lincs/#/Download

Up-regulated or higher (248):
PCLAF PPP2R3C IFI44L TSPAN6 RAMP1 FCGRT RPS4Y1 RNASET2 LYVE1 DMAC2L SCAF11 MEA1 HELLS COMMD8 PRRX1 BAZ1A MS4A4A CD99 LUM ZNF91 TNFAIP6 GCH1 ERGIC2 ASRGL1 CNN3
GUCY1A1 ZBTB16 EIF1AY CXCL10 BARD1 AHSG RGL1 PLS3 TPM4 HOXC6 SELENOW CRYAB HTR2B CDC20 DEFB1 ABHD6 TMEM176B C3AR1 EVI2A SLN GPX3 MAFB MERTK MT1E DKK1
CARHSP1 TPPP3 EXOSC4 SDC2 TIMM8B FGA MS4A6A DNAJA3 FGL1 CD300A TXNDC9 GPNMB CTSS ACAT1 DCK RNF13 CTSH RBP1 FADS2 KDM5D RASSF2 COL1A2 CXCL11 FGG AK4
MGAT2 SELENOP CXCL9 PDGFRL HOPX SMS WASHC4 RWDD1 RPS27L IL13RA2 CLEC2B PLN MAD2L1 POLR2F NDN RBM3 CNPY3 C7 GLUL FEN1 G0S2 COX7A1 TF ARHGDIB SSR3
RETREG1 CDKN3 MFNG PEG3 THOC7 F13A1 MSR1 LIMS1 RSAD2 KHDRBS3 TIMM9 IFI27 AIF1 RAB25 RSL1D1 MGP ENPP1 ANO1 SNRNP25 MFHAS1 TMEM123 LYZ FPR1 SNRPB MFAP5
NIP7 ALDH1A1 ASCL1 CD163 THBS2 DEPP1 IGFBP5 FOLR2 BAG2 VAMP5 MMP11 FRMD4B FILIP1L HSPA2 LMO2 SPON2 TNFSF4 DPT NGRN ECM2 GINS1 LOX SERPINF1 SNX5 GATM
VSIG4 UBE2E1 ACYP2 STXBP6 MYH10 MNAT1 AQP9 MTUS1 ARPC5 ARL5A TNFSF10 SAMSN1 NOX4 TMSB15A MBP RBP4 QDPR TYMS GIMAP6 BAD RNASE1 RFC2 E2F2 PLTP MFAP4
LAP3 PRDX4 SERPINA5 GTPBP8 C1QB EEF1E1 CD164 RARRES2 GBP1 C1QA CPVL S100A2 PLOD2 TRIM22 CFH TSPAN8 PLA1A SELENOT ANXA3 TMEM230 TMX1 IDH2 CCDC86 DAPK1 DCN
EIF5A NDUFB5 C5AR1 FABP5 ASPN LSM5 AP1S2 FKBP14 CLGN MYD88 GNG10 POLR3K SOD2 SERPINB2 PPIF UCP2 PCNA PTP4A3 TCEAL9 RRAGD SPARCL1 BCL2A1 TMEM14B FKBP5 APOA2
BEX1 CADM1 LY96 CILP IL1RN GTF2H5 POLR2K IDH3A CHN2 TSPYL5 SPARC SAP30 CRK PTGIS HOXB6 GPX1 MRPL57 AREG FANCI BCHE TMEM126B IDO1 S100A8

Down-regulated or lower (239):
ABCB1, ABCC3, ABL1, ADD2, AHNAK, AKAP9, ANPEP, AQP3, AQP8, ARHGEF40, ASNS, ATF4, ATP2B1, ATP8A1, ATXN1, AUTS2, BAG3, BASP1, BCL3, BHLHE41, BRD8, BRINP1, BSDC1, C2CD2, CA4,
CBS, CBX7, CCR7, CD8A, CDA, CDC42EP3, CDH1, CDH3, CEACAM7, CHAC1, CHD7, CHI3L1, CHST2, CLCA1, CLIP2, CLTC, CNNM4, COBL, COL9A2, CPSF1, CRABP2, CTH, CTSW, CUTA, CXCL12,
CYP1B1, DDIT3, DDIT4, DGAT1, DHCR24, DHRS11, DLX2, DNAJB2, DOCK10, DUSP6, ECPAS, EPB41L4B, ESYT1, FABP1, FAM168A, FCGBP, FEM1C, FEZ1, FGFR3, FKBP11, FNBP1L, FXYD5, FZD2, GALNT10, GALNT7,
GOLGB1, GPA33, GPATCH8, GPC4, GRIA2, GUCA2A, HAT1, HBP1, HEPH, HERC2, HERPUD1, HMG20B, HMGCS1, HMGCS2, HMOX1, HNRNPA1, HSPA5, HSPA6, HSPA9, HTRA1, ID4, IER5, IKBKE, IL11RA, IL2RG,
IRF4, IRX5, ITPRID2, JARID2, JCHAIN, JMJD1C, JUNB, KCNN4, KRT81, KYNU, LEF1, LGALS1, LGR4, LRBA, LRP4, LRRC19, MAMLD1, MAP3K5, MAP4K4, MAP7, MDC1, MICAL2, MICALL2, MKRN1, MS4A12,
MSMO1, MSN, MTMR11, MUC2, MYBL1, MYH9, NCOA2, NEBL, NELL2, NES, NETO2, NID2, NOTCH2, NR3C1, NR4A2, NVL, OGA, OLFM4, OLFML2A, P3H2, PADI2, PAK1, PBX3, PCK1, PDZK1IP1,
PEG10, PGAM1, PHLDA2, PLAT, PLXND1, PNOC, PON2, POU2AF1, PPARG, PPOX, PRKCA, PRP4K, PTBP2, PTCH1, PTGS2, PUF60, RCN1, RELB, RETREG2, RNF167, RPS6KA2, RRP12, RSRP1, RUNX3, S100P,
SARAF, SATB2, SCRIB, SCUBE2, SDC1, SEL1L3, SELENBP1, SERPINI1, SERTAD2, SIDT1, SIDT2, SIRT3, SLC22A4, SLC26A3, SLC38A1, SLC3A2, SLC4A4, SLC7A11, SLC7A5, SMC1A, SORBS2, SPINK4, SPOCK2, SPRED2, SPRY2,
SPRY4, SRD5A1, SRGN, SSBP2, STC2, STK26, SUPV3L1, SUSD5, SVIL, TAC1, TAPBP, TARP, TFPI2, TGFBI, TKTL1, TM4SF1, TM9SF3, TMEM131L, TMEM41B, TNIK, TPSAB1, TRIB3, TRIM2, TXNL4B, UBE3B,
UBR4, UGT2B17, USP9X, VCAM1, VDAC1, VEGFA, VPS28, WDR19, WNT5A, WNT5B, XBP1, XYLT1, ZBTB5, ZG16
